Vemurafenib_SW 1271
Homo sapiens, Harmonizome dataset Tahoe Therapeutics Tahoe 100M Perturbation Atlas

Vemurafenib perturbation in SW 1271 cell line (Tahoe Therapeutics)

Set type: drug perturbation
Association: gene-drug perturbation associations by differential expression of gene following drug perturbation
Measurement: gene expression by RNA-seq

Increased expression (100):
FNDC3B PLOD2 ZSWIM6 HSP90AA1 GAPDH MACF1 PALM2AKAP2 ABTB2 LRRFIP1 IGFBP3 ATXN1 AKAP13 POTEF KCNMA1 UACA PKM INTS6 MAP1B ZFAND3 IRAK2 ATP13A3 GOLGB1 NAV2 SRRM2 STAT3
IMMP2L ITGA2 FLNB PRKCA MSN HIVEP2 UBE2E2 CAPRIN2 LOC102724023 ERO1A DST YTHDF3 AGAP1 ATP2B1 ITGAV BIRC3 NUP58 PMEPA1 CALM1 HSP90AB1 ASPH SON MSANTD3 NR3C1 VEGFA
SLC12A2 MYOF GPRC5A EIF4G2 PABPC1 BHLHE40 NFKB1 ANKRD26 CLIC4 JARID2 PTPN14 BRD4 NFAT5 HSPA8 EXT1 DOCK5 UBR2 SERPINE2 RNASEH2A SVIL RAI14 RNASE3 RAD51B RANBP2 RARS1
MCL1 ETS1 ACTN1 ATP11C SMAD5 TBC1D22A ANKRD12 GLS2 PRR16 DYNC2I1 PGK1 AHI1 GPC5 CUL5 HERC4 SPTBN1 EEA1 ARID4A MBNL2 SLC38A2 ANO6 BMPR2 PDIA6 ITPRID2 TIMP1

Decreased expression (100):
- TAF1D (TATA-box binding protein associated factor, RNA polymerase I subunit D)
- VIM (vimentin)
- GNAS (GNAS complex locus)
- TPT1 (tumor protein, translationally-controlled 1)
- HSPA5 (heat shock protein family A (Hsp70) member 5)
- PTMA (prothymosin alpha)
- GOLGA4 (golgin A4)
- RPL12 (ribosomal protein L12)
- RPLP1 (ribosomal protein lateral stalk subunit P1)
- AP3B1 (adaptor related protein complex 3 subunit beta 1)
- SMYD3 (SET and MYND domain containing 3)
- HNRNPA2B1 (heterogeneous nuclear ribonucleoprotein A2/B1)
- CANX (calnexin)
- TMSB10 (thymosin beta 10)
- KIAA1328 (KIAA1328)
- SPAG9 (sperm associated antigen 9)
- SGO2 (shugoshin 2)
- SMC4 (structural maintenance of chromosomes 4)
- NIPBL (NIPBL cohesin loading factor)
- RSF1 (remodeling and spacing factor 1)
- RPL4 (ribosomal protein L4)
- RPL32 (ribosomal protein L32)
- AP2B1 (adaptor related protein complex 2 subunit beta 1)
- PNISR (PNN interacting serine and arginine rich protein)
- MORF4L2 (mortality factor 4 like 2)
- TXNRD1 (thioredoxin reductase 1)
- NLK (nemo like kinase)
- NUCKS1 (nuclear casein kinase and cyclin dependent kinase substrate 1)
- RPL11 (ribosomal protein L11)
- EIF1 (eukaryotic translation initiation factor 1)
- PNRC1 (proline rich nuclear receptor coactivator 1)
- RPS23 (ribosomal protein S23)
- TMEM263 (transmembrane protein 263)
- DIAPH3 (diaphanous related formin 3)
- ECT2 (epithelial cell transforming 2)
- ANLN (anillin, actin binding protein)
- S100A9 (S100 calcium binding protein A9)
- XRCC4 (X-ray repair cross complementing 4)
- RBPJ (recombination signal binding protein for immunoglobulin kappa J region)
- ZBTB38 (zinc finger and BTB domain containing 38)
- NCAPD2 (non-SMC condensin I complex subunit D2)
- NSD2 (nuclear receptor binding SET domain protein 2)
- WAC (WW domain containing adaptor with coiled-coil)
- NCOA6 (nuclear receptor coactivator 6)
- RPLP0 (ribosomal protein lateral stalk subunit P0)
- AKAP10 (A-kinase anchoring protein 10)
- PSME4 (proteasome activator subunit 4)
- VEZT (vezatin, adherens junctions transmembrane protein)
- CKAP2 (cytoskeleton associated protein 2)
- SERPINE1 (serpin family E member 1)
- HILPDA (hypoxia inducible lipid droplet associated)
- ARID4B (AT-rich interaction domain 4B)
- RPS29 (ribosomal protein S29)
- G3BP1 (G3BP stress granule assembly factor 1)
- UGCG (UDP-glucose ceramide glucosyltransferase)
- RACK1 (receptor for activated C kinase 1)
- SERINC1 (serine incorporator 1)
- HJURP (Holliday junction recognition protein)
- CALM2 (calmodulin 2)
- STK4 (serine/threonine kinase 4)
- RPS27A (ribosomal protein S27a)
- ACAP2 (ArfGAP with coiled-coil, ankyrin repeat and PH domains 2)
- P4HA2 (prolyl 4-hydroxylase subunit alpha 2)
- BDP1 (BDP1 general transcription factor IIIB subunit)
- TUT4 (terminal uridylyl transferase 4)
- FKBP10 (FKBP prolyl isomerase 10)
- ZC3H13 (zinc finger CCCH-type containing 13)
- FANCI (FA complementation group I)
- TTK (TTK protein kinase)
- RPS8 (ribosomal protein S8)
- TPM4 (tropomyosin 4)
- SPDL1 (spindle apparatus coiled-coil protein 1)
- RPS20 (ribosomal protein S20)
- PRR11 (proline rich 11)
- ATXN2 (ataxin 2)
- GOLT1B (golgi transport 1B)
- LRPPRC (leucine rich pentatricopeptide repeat containing)
- SRRM1 (serine and arginine repetitive matrix 1)
- USP1 (ubiquitin specific peptidase 1)
- PPM1B (protein phosphatase, Mg2+/Mn2+ dependent 1B)
- NUSAP1 (nucleolar and spindle associated protein 1)
- WDPCP (WD repeat containing planar cell polarity effector)
- CXCL8 (C-X-C motif chemokine ligand 8)
- SEPTIN7 (septin 7)
- MKI67 (marker of proliferation Ki-67)
- ANXA2 (annexin A2)
- DDX46 (DEAD-box helicase 46)
- LMNA (lamin A/C)
- RPS24 (ribosomal protein S24)
- KANSL1 (KAT8 regulatory NSL complex subunit 1)
- ZNF721 (zinc finger protein 721)
- CDC5L (cell division cycle 5 like)
- DHX36 (DEAH-box helicase 36)
- STIL (STIL centriolar assembly protein)
- SPPL3 (signal peptide peptidase like 3)
- RPS21 (ribosomal protein S21)
- GLG1 (golgi glycoprotein 1)
- LCORL (ligand dependent nuclear receptor corepressor like)
- TUBB (tubulin beta class I)
- CBFB (core-binding factor subunit beta)
